Gene set: CPC002 HA1E 6H-mg-132-10.0
Species: Homo sapiens
Database: Enrichr library LINCS L1000 Chem Pert
Set type: genes differentially expressed after treatment with a drug or compound
Resource: https://clue.io/

Up-regulated or higher (158):
ABCA1, ADAM10, ADCY2, ADCYAP1, ADH5, AK2, AKAP8L, ALDH3A1, ALPG, AMT, AMZ2, ANKRD12, ANP32A, ANXA2P1, ANXA2P2, AP2S1, APBA1, APEH, ARF6, ARL4C, ARL6IP1, ASRGL1, ATP1A1, ATP1B2, ATP5F1D,
ATP6V1E1, AURKA, BATF, BBX, BSPRY, BTBD2, C11ORF48, C11orf71, C2CD5, C5, C6orf47, CALM3, CAPN11, CARMIL1, CASP6, CBFA2T2, CCDC25, CCDC59, CCL25, CD40, CD81, CD99, CDH3, CDHR1, CENPC,
CEP76, CFH, CHRNA9, CLCNKB, CLN3, CMAS, CNTN1, COL1A1, COL8A2, COPS7A, COPZ2, CPD, CREM, CTF1, CYP2J2, DCAF10, DDX23, DICER1, DIXDC1, DKFZP434A062, DLG3, DPM2, DR1, DSG2, DTL,
DTNB, DVL1, ECD, EHD2, EIF1AX, ELAVL1, EML3, ENDOU, EP300, EPHA3, ERG, ERLIN1, ESR1, FN1, FNBP1, GYS1, HADHA, HFE, HHLA1, HNF4G, HSP90B1, HSPH1, IGHM, INO80B, ITGB4,
JPT2, KCNK1, KIF5C, LOXL1, MAIP1, MAP2K2, MAP4K5, MELK, MRPL11, MTMR7, NCR3, NPAS2, NR0B1, NR0B2, NR3C1, NREP, NUP62, NUS1P3, OAS2, OGFOD1, OGT, OR10H2, OSBPL7, PCM1, PHGDH,
PHKB, PKP3, PMAIP1, PNOC, POLD4, PPP1R9A, PPP6C, PRCP, PSMB5, PTK2B, RAB11FIP2, RBM15B, RECK, REG1CP, RFC2, RITA1, SLC27A3, SMC1A, SORBS3, SOX4, SPEN, SYNGR3, TAF4, TBC1D1, TIMP2,
TRIM13, TSKU, UBE2C, UBE3B, UBQLN2, VWA7, ZNF586, ZNF91

Down-regulated or lower (109):
CEACAM7, COPB2, BCAR3, EPB41L4B, JMJD6, DOCK6, COPZ1, ZNF783, EPHA4, EYA2, ZRSR2, BICD2, EFNA4, DAXX, CNOT4, ZNHIT2, CCL22, KAZALD1, ACKR4, AICDA, VPS72, GPLD1, UTP14A, CWH43, NUP133,
AUP1, BBS4, ZNHIT6, CLEC5A, MSX1, H2AC16, AK4, PCM1, CIB2, CASP3, CACNG2, HPCA, DKK3, IL15, CLDN11, TWF2, USP6NL, NFIL3, ODR4, CARS2, KIFBP, CDC16, AKT1, CSPG4, CACYBP,
COL4A3, ASAP2, NOS2, ID4, EGFR, ZDHHC6, ADO, CTTN, CTAG2, HNRNPC, NOTCH2, MYL9, CD7, CSGALNACT2, ACTR5, ESR1, IKBKE, CDKN2D, RAB4A, ASS1, ITIH4, CRYBB1, POP4, AAMDC, CCT2,
ZPBP, GNAS, CDC42BPA, CHIC2, ARID5B, COX11, OXA1L, P4HA2, TPD52L2, ACAA2, CASK, BCL6, ARMC8, ANO10, GBE1, EIF1, ZSCAN12, NR1H2, HR44, H2AC6, HEBP1, MUC1, EPOR, CAD, GNAT1,
GRB14, GMDS, NPR2, FER, PTK2, ISL1, LRRC41, APOBEC1, ZNF79
